# CPC013 VCAP 24H-BRD-K74133369-10.0

Organism: Homo sapiens
Source: Enrichr library LINCS L1000 Chem Pert
Set type: genes differentially expressed after treatment with a drug or compound
Resource: https://clue.io/

Up-regulated or higher (60):
SNCA, SLC30A10, ADH5, SQLE, TBC1D31, RNF34, SLC3A2, INVS, GPC1, BNC2, FN1, DNAJB4, ADCY2, UFM1, APEH, CACNA1I, AZGP1P1, CAMK2B, CDC14A, SNAPC3, DNAH9, COL8A2, SRC, PODXL, GRID2,
AKT1, PLXDC1, CYP2W1, SSTR3, MYLK, ERC2, HSD17B11, WBP1L, GREM2, STXBP2, RBM15B, AKIRIN2-AS1, SLC22A1, CBLL1, COL4A1, ANGPT2, PTK2B, PLXNA1, TMEM144, CDKN2D, CD55, MAIP1, CEP97, RNASEH2A, RRP8,
POLR3F, SPPL2B, ARHGAP12, BBS9, SIKE1, LOXL1, ASRGL1, CASKIN2, CALM1, FOSL1

Down-regulated or lower (40):
POU5F1P4, DNAJC1, DDX27, CR2, CADM4, HNRNPL, AHCYL2, GUCY1A2, COPS8, TIMM17B, PLA2G2E, KIFBP, CNOT4, DTNB, RAB4A, HMBS, ARL1, CMA1, ATP8B4, DSG2, DNAJC9, EGFL6, RECK, TEAD3, BAHCC1,
CNN3, IPPK, NOTCH1, CDK2, APOE, NAXD, GPATCH2, BCAR3, LHCGR, PMS2P5, DLEC1, BTD, BCL6, CGA, BSPRY
